Organism: Homo sapiens
Source: Enrichr library LINCS L1000 Chem Pert
Set type: genes differentially expressed after treatment with a drug or compound
Resource: https://clue.io/

Up-regulated or higher (104):
PSMG1, NCR3, SKP1, GRM8, DYRK2, ATP6V0A2, ZNF862, LOC220594, USP22, ELK1, USP1, NR0B1, NABP1, ATAD2, CDS2, HTR5A, BCLAF1, HUNK, SHTN1, CCND2, NOTCH1, ARHGAP35, CFAP298, CXXC1, TMT1A,
ENSA, FUBP1, CCDC59, BARX1, EEF1D, IGFBP1, WNT7A, CACTIN, C11orf71, IGFBP2, CACNA1I, CYCS, APIP, GTF2E2, WASHC3, PPP3CB, DHRS7, C1QB, EPOR, TAF1A, ATP6V0E1, MEIS3P1, MIA2, AGRN, BAP1,
ARID5B, C2CD2L, APOA1, GNG5, KNOP1, PDIA6, CD4, ACOX1, DNAJC22, HERC6, EIF2D, CCDC22, PNP, PRCP, SMC1A, ATOSB, NTRK2, NBR1, APOE, MAP2K2, ARHGAP33, PRKCQ, BPESC1, DPYD, WSB2,
CD2BP2, TCP10L3, CLU, DAPK1, HDAC6, CA4, COL1A1, RAD50, CCKBR, ZNF91, TBC1D1, LILRA6, ITIH4, EN1, KAZN, GTF2H3, NR0B2, OXSR1, ATP5MJ, ATP2B4, DHX9, AIMP1, PTPN21, ATF4, CEP68,
ATXN2L, GOLGA1, PPWD1, EI24

Down-regulated or lower (89):
- MOG (myelin oligodendrocyte glycoprotein)
- ERC2 (ELKS/RAB6-interacting/CAST family member 2)
- EED (embryonic ectoderm development)
- TIMM9 (translocase of inner mitochondrial membrane 9)
- CFLAR (CASP8 and FADD like apoptosis regulator)
- STK25 (serine/threonine kinase 25)
- CD7 (CD7 molecule)
- ANKHD1 (ankyrin repeat and KH domain containing 1)
- PLP1 (proteolipid protein 1)
- RUVBL1 (RuvB like AAA ATPase 1)
- ALDOB (aldolase, fructose-bisphosphate B)
- PLSCR2 (phospholipid scramblase 2)
- CEP290 (centrosomal protein 290)
- ATP6V1D (ATPase H+ transporting V1 subunit D)
- GH1 (growth hormone 1)
- SLC29A1 (solute carrier family 29 member 1 (Augustine blood group))
- IL16 (interleukin 16)
- ADH5 (alcohol dehydrogenase 5 (class III), chi polypeptide)
- MYO1F (myosin IF)
- JMJD6 (jumonji domain containing 6, arginine demethylase and lysine hydroxylase)
- MELK (maternal embryonic leucine zipper kinase)
- CBLB (Cbl proto-oncogene B)
- KIAA0319L (KIAA0319 like)
- DBP (D-box binding PAR bZIP transcription factor)
- CNDP2 (carnosine dipeptidase 2)
- TMCO1 (transmembrane and coiled-coil domains 1)
- P2RY13 (purinergic receptor P2Y13)
- ABHD6 (abhydrolase domain containing 6, acylglycerol lipase)
- DDX19A (DEAD-box helicase 19A)
- FAF1 (Fas associated factor 1)
- CAPNS1 (calpain small subunit 1)
- PLXNA1 (plexin A1)
- COPB2 (coat protein complex I subunit beta 2)
- ATP2C1 (ATPase secretory pathway Ca2+ transporting 1)
- ITGA2B (integrin subunit alpha 2b)
- BCL6 (BCL6 transcription repressor)
- CYP1A1 (cytochrome P450 family 1 subfamily A member 1)
- ATP2A3 (ATPase sarcoplasmic/endoplasmic reticulum Ca2+ transporting 3)
- ACTR5 (actin related protein 5)
- PLEK (pleckstrin)
- ASB4 (ankyrin repeat and SOCS box containing 4)
- CDC42EP1 (CDC42 effector protein 1)
- GABRR2 (gamma-aminobutyric acid type A receptor subunit rho2)
- AP3S2 (adaptor related protein complex 3 subunit sigma 2)
- GPR137 (G protein-coupled receptor 137)
- POP4 (POP4 ribonuclease P/MRP subunit)
- SCP2 (sterol carrier protein 2)
- GNPDA1 (glucosamine-6-phosphate deaminase 1)
- FBXW10B (F-box and WD repeat domain containing 10B)
- CYLD (CYLD lysine 63 deubiquitinase)
- ATXN1 (ataxin 1)
- ACOT7 (acyl-CoA thioesterase 7)
- NUSAP1 (nucleolar and spindle associated protein 1)
- SLC3A2 (solute carrier family 3 member 2)
- FGA (fibrinogen alpha chain)
- BMP1 (bone morphogenetic protein 1)
- ARID4B (AT-rich interaction domain 4B)
- ST8SIA2 (ST8 alpha-N-acetyl-neuraminide alpha-2,8-sialyltransferase 2)
- IARS2 (isoleucyl-tRNA synthetase 2, mitochondrial)
- DUSP6 (dual specificity phosphatase 6)
- EIF1AX (eukaryotic translation initiation factor 1A X-linked)
- CD86 (CD86 molecule)
- DEXI (Dexi homolog)
- TPI1 (triosephosphate isomerase 1)
- ANK1 (ankyrin 1)
- EHD1 (EH domain containing 1)
- ATG12 (autophagy related 12)
- RPAP1 (RNA polymerase II associated protein 1)
- MYBL2 (MYB proto-oncogene like 2)
- HSPH1 (heat shock protein family H (Hsp110) member 1)
- GGTLC2 (gamma-glutamyltransferase light chain 2)
- IQSEC3 (IQ motif and Sec7 domain ArfGEF 3)
- SLC22A1 (solute carrier family 22 member 1)
- JADE2 (jade family PHD finger 2)
- ANKLE2 (ankyrin repeat and LEM domain containing 2)
- PRR15L (proline rich 15 like)
- CD4 (CD4 molecule)
- CRB1 (crumbs cell polarity complex component 1)
- PHKG2 (phosphorylase kinase catalytic subunit gamma 2)
- CACNA1I (calcium voltage-gated channel subunit alpha1 I)
- LPGAT1 (lysophosphatidylglycerol acyltransferase 1)
- DNAH17 (dynein axonemal heavy chain 17)
- KLHL21 (kelch like family member 21)
- INPP4A (inositol polyphosphate-4-phosphatase type I A)
- GAS2 (growth arrest specific 2)
- ALPK1 (alpha kinase 1)
- CTNNAL1 (catenin alpha like 1)
- ATP6V0C (ATPase H+ transporting V0 subunit c)
- CD6 (CD6 molecule)

Gene list: CPC006 CORL23 6H-ku 0060648 trihydrochloride-10.0
